Organism: Homo sapiens
Source: CM4AI KOLF21J CRISPRi Gene Perturbation Atlas, Harmonizome

Up-regulated genes (231):
ABCA9, ABCD1, ACCSL, ACE2, ACSM6, ACTG1, ADORA3, ADRB1, AKR7A3, ALOX15B, APOC4, APOL5, ARL2, ASPDH, ATOH8, AVP, AVPR2, B3GNT8, BLK, BTNL8, C11orf87, C15orf62, C4B, C6orf118, CACNG1,
CCDC3, CCL25, CCNI, CCR3, CCR6, CCR7, CD53, CDC73, CFB, CGAS, CIROP, CLEC3A, CNGB1, COMMD6, CPHXL, CPLX3, CSNK2A3, CTSS, DDX53, DEK, DNAAF1, DNASE2B, DND1, DRGX, DYTN,
EDAR, EFCAB7, EGR3, EIF2S3B, EIF3K, ELOA2, EML3, EPN3, EPX, ERAP2, EXOC3L1, EXOC6B, FAM135B, FAM186A, FAM221B, FAM90A12, FCER2, FOXE3, FSTL3, FXYD3, GAD2, GATA2, GATC, GLYATL3, GPBAR1,
GPD1, GPR149, GPR33, GPR52, GPR75, GPR78, GPRASP3, GPX5, GRB14, GRIN2A, GSTA2, H2BC3, H2BK1, H3-5, H3C3, HAUS1, HDAC3, HEG1, HEXD, HGFAC, HMGCS1, HNF4A, HSD11B1, HSD3B7, HYAL4,
IER5L, IGFBP2, IL16, IL6, ILKAP, INHBE, IQCJ, IRF5, ISLR2, KCNA6, KCNC2, KLHDC1, KRT72, LAMTOR5, LAX1, LBX2, LCN15, LCN9, LCORL, LGALS2, LGALS7B, LOC124904942, LOC124905976, LRRC55, LRRC72,
LURAP1, LURAP1L, LY96, LYRM2, MCHR1, MDFIC2, MIP, MOGAT3, MPIG6B, MPP1, MSLN, MTERF1, NLGN3, NPY2R, NR1I3, NR4A3, OR14A2, OR2AT4, OR56B2, OR9G4, OTC, OTOP2, OTP, P2RX2, P2RX3,
PALLD, PCDHA2, PCDHB7, PECAM1, PGC, PGR, PHOSPHO1, PITX1, PLA1A, PLCH2, POLG, POTEA, PPM1A, PRR15L, PRTN3, PTBP3, PTH, PTK6, RABIF, RAI14, RFC3, RGS22, RIPPLY2, RNASE2, S100B,
SACK1A, SAMD15, SARM1, SASH3, SCG2, SDR16C5, SERPINE3, SLC22A24, SLC25A2, SLC26A9, SLC38A11, SLC5A1, SLCO2A1, SMIM43, SNRPD1, SNX31, SPEGNB, SPMAP1, SPMIP9, SRP19, SULT2B1, TAF1A, TAS2R10, TEDC1, TEX101,
TFAP2A, TFF2, TGM1, THEM5, THG1L, THY1, TIFA, TMEM156, TMIGD2, TMPRSS11A, TNFRSF9, TNR, TRIM72, TSN, UBA7, UNC5CL, UPK1A, VAT1, VAX2, VENTX, VN1R2, VWA5B2, VXN, WDR93, WEE2,
XCL1, XKR3, ZNF177, ZNF560, ZNF628, ZNF791

Silenced gene: NPY5R
